CRCGN017_MCF10A.TP53.M_24H:I07
Homo sapiens, Harmonizome dataset Carcinogenome Chemical Perturbation Carcinogenicity Signatures

roxarsone 99.3 um perturbation at 24 h in MCF10A.TP53.M (Carcinogenome)

Set type: small molecule perturbation
Association: gene-small molecule perturbation associations by differential expression of gene following small molecule perturbation
Measurement: gene expression by L1000 assay

Increased expression (5):
- CCL2 (C-C motif chemokine ligand 2)
- HBA1 (hemoglobin subunit alpha 1)
- HBB (hemoglobin subunit beta)
- CETN3 (centrin 3)
- TBPL1 (TATA-box binding protein like 1)

Decreased expression (12):
- NPDC1 (neural proliferation, differentiation and control 1)
- CD44 (CD44 molecule (IN blood group))
- HMG20B (high mobility group 20B)
- CHMP4B (charged multivesicular body protein 4B)
- CANT1 (calcium activated nucleotidase 1)
- CORO1A (coronin 1A)
- SLC35F2 (solute carrier family 35 member F2)
- SLC7A5 (solute carrier family 7 member 5)
- NT5DC3 (5'-nucleotidase domain containing 3)
- ARPP19 (cAMP regulated phosphoprotein 19)
- RPA4 (replication protein A4)
- NECTIN3 (nectin cell adhesion molecule 3)
